Gene set: GERD - Gastro-esophageal reflux disease C0017168 human GSE2144 sample 27
Species: Homo sapiens
Database: Enrichr library Disease Perturbations from GEO
Study: GSE2144
Set type: genes differentially expressed in disease samples or models against controls
Resource: http://www.ncbi.nlm.nih.gov/geo/

Up-regulated or higher (346):
ACLY, ACTB, ACTBP9, ACTG1, ADRB2, AHNAK, AKAP12, ALDH1A3, AMOTL2, ANXA1, ANXA2, ANXA2P2, ANXA3, ANXA5, ANXA8, APLP2, AREG, ARF4, ARGLU1, ARHGAP29, ATF3, ATP1B1, ATP6V1G1, B4GALT4, BCL10,
BHLHE40, BMP2, BRD9, C11orf68, C1orf116, C3orf52, C5orf15, CALM2, CANX, CAPN2, CAPRIN2, CAPZA1, CAV2, CAVIN1, CCL20, CCN1, CCN2, CCNL1, CCT2, CCT5, CD55, CD59, CD9, CDH1, CDH3,
CDV3, CFL1, CHCHD2, CLCF1, CLDN4, CNBP, CNIH1, COTL1, COX8A, CP, CPA4, CRELD2, CTNNB1, CTPS1, CXCL8, CYCS, CYP1B1, CYP51A1, DAAM1, DAD1, DDA1, DDB1, DDX47, DHRS3, DKK1,
DNAJA2, DNAJB1, DRAP1, DSG2, DSP, DSTN, DUSP1, DUSP14, DUSP5, DYNLL1, EDN1, EFNB2, EFR3A, EGR3, EHD4, EIF1, EIF4A1, EIF4A2, EIF4A3, EIF5, EIF6, EMP1, EMP3, EPHA2, EREG,
ETS2, EXT1, EZR, F2RL1, F3, FAT1, FBXL12, FERMT1, FERMT2, FGFBP1, FHL2, FLNC, FN1, FNDC3B, FOSB, FOSL1, FOXC1, FOXD1, FST, FZD7, GADD45A, GADD45B, GAPDH, GATA6, GCLM,
GEM, GLG1, GLIPR1, GNG5, GNL3, GOLGA8B, GPR87, GPRC5A, GPX1, H3-3B, HIF1A, HMGCS1, HNRNPAB, HSP90B1, HSPA5, HSPA8, HSPB1, ID1, ID3, IDI1, IER2, IER3, IGFBP3, IMPA1, INPP1,
INSIG1, ITGA2, ITGAV, ITPKC, JAG1, JAK1, JUN, JUNB, JUND, JUP, KDM6B, KLF10, KLF4, KRT16, KRT17, KRT18, KRT4, KRT7, LAMA3, LAMB3, LAMC1, LAMC2, LAPTM4A, LARS1, LBH,
LDLR, LEPROT, LIF, LIMS1, LMNA, LOC100505584, LTBP3, MAFF, MAGEA3, MAGEA6, MANF, MAT2A, MATR3, MCL1, METTL9, MIR21, MIR22HG, MISP, MNT, MORF4L1, MPRIP, MRPL15, MSN, MT1E, MT1G,
MT1H, MT1HL1, MT1X, MT2A, MTCH2, MTCL1, MYC, MYH9, MYOF, NDEL1, NDRG1, NECTIN2, NEDD9, NEK7, NFE2L2, NGRN, NME1, NME1-NME2, NOP56, NPC1, NR4A2, NUCKS1, NUCLEOLIN, ODC1, PALLD,
PCBP1, PDIA3, PDP1, PER2, PHLDA1, PHLDA2, PIM1, PITPNB, PLAT, PLAU, PLAUR, PLEC, PNN, PNP, PNRC2, POGK, PPIB, PPP1R15A, PRKAR1A, PRSS23, PSMC5, PTGES, PTGS2, PTHLH, PTPRK,
PTPRO, PTTG1IP, PUF60, RAB11FIP1, RAB5B, RAN, RBBP8, RBM39, RCOR1, RHOA, RHOB, RND3, RNF103, RPL11, RPL18AP3, RPL35, RPL41, RPS18, RPS29, RRS1, S100A10, S100A6, S100P, SAT1, SCHIP1,
SDC4, SEC61B, SEMA3C, SERPINE1, SERTAD2, SFN, SIK1, SLC20A1, SLC30A1, SLC7A5, SLCO1B3, SNAI2, SNRPD3, SNRPF, SOWAHC, SOX9, SPDL1, SPRR3, SPTBN1, SQLE, SRSF1, SRSF2, SRSF5, SRSF7, SSR2,
STK38L, SUPT16H, TAF1D, TAF7, TAGLN, TAX1BP3, TES, TGFB1I1, TGFBI, TGIF1, THBD, THBS1, TIPARP, TM4SF1, TM9SF2, TMEM158, TMEM258, TMSB4X, TNFAIP3, TNFRSF12A, TNFRSF21, TOB1, TPM1, TPM4, TPR,
TRIB1, TRIM16, TSPAN3, TUBB4B, TUBB6, TUFT1, TXNRD1, UAP1, UPK1B, UQCRB, VAMP8, VASP, VCL, VDAC2, XBP1, YBX3, YTHDF3, YWHAZ, ZNF365, ZNF430, ZYX

Down-regulated or lower (254):
ATP5MC1, ESYT1, SEMA4C, RPS3A, RAC1, AP2M1, ALDOA, GPI, SCRN1, NDUFB4, GABARAPL2, PSME2, NACA, RPL8, RPL37A, PKM, SRP9, TPT1, RPL6, RPS16, RLIM, HMGB1, AKR1C2, PDE4C, GHITM,
ITPA, TCN1, HUWE1, MGAT4B, CPOX, SULT1A4, LBR, UQCRH, EPAS1, TRIM28, RPL22, LDHB, SPATA20, ELOB, BRD3, PSMB7, AARS1, EIF3L, RPL30, PRDX1, NDUFC2, FAU, FDX1, CALB1, C19orf53,
SERINC5, ZNF580, CD63, RPL27, RPL13AP6, ZDHHC7, TNFSF9, RPS5, RPLP1, MRPL34, RPL10, KDM3A, TNFSF10, SYPL1, SLC25A3, TXNIP, COASY, SOD1, RPL19, ATAD2, RPL39, IGFBP4, PIK3IP1, RPS24, GLO1,
HNRNPA1P10, RPL7A, CSTB, HSPE1, LYPD1, PCNP, TUBA1C, H3P6, PGAM1, ATP5F1B, GALNT7, UQCR11, TMX2, NR2F6, RTN3, EPHX1, PPIA, SETD5, BASP1, RIPK4, MDH1, HINT1, AKR1C1, TNS3, RPL35A,
MTCH1, PABPC1, BLCAP, RPL23A, RPL4, PSMG2, ALDH3A1, RPS23, TFRC, GNAS, PLBD1, ATP6V1F, COX6C, HNRNPK, SDHA, HDGF, TUBA1B, PNPLA6, PSMD10, GRINA, ARL8B, OAZ1, RPL32, PCDHGB3, SH3GLB1,
RTRAF, UBC, PSMA6, MMD, FSCN1, DDR1, CKB, RPL7, ORAI3, UBA1, RPS26, LAMA5, RPL17, CEBPB, BCL6, ASS1, HMGN3, MARCKSL1, COX6B1, AOPEP, NOP10, PKD1P1, ACTN4, RPS3, ATP5F1C,
RPL34, APP, RPL28, ATP5MG, MIR1244-3, ARL6IP5, OPHN1, RPS17, RPS4X, ATP6V1E1, HLTF, S100A11, MIF, H2AZ1, RPS19, PERP, RPS15, SEPTIN2, NDUFA1, SPATS2L, MKNK2, TYMS, SNRPD2, CREG1, RPSA,
UBE2V1, ATF4, PPA1, UQCRFS1, ATP1B3, ATP1A1, C3, KPNA2, MUC1, EEF1A1, NCOA4, EGLN3, XPO1, RPS8, UQCRQ, HMGN2, MAT2B, NCK1, RPS27A, RPL13A, TSPO, ZNF721, FTH1, JTB, CAPNS1,
BABAM1, FDFT1, CERS2, DDIT4, EEF1G, APEX1, PTOV1, IRF3, ELF3, FLRT2, DLST, FAM111A, TMA7, SLIRP, TGFBR2, RPL36, SNRPB2, EIF4H, TUBB, UQCRC1, RPS13, SEC31B, PABPC3, PLXND1, NBPF10,
CAPG, SNX7, RPS7, RAC2, ANKMY2, UBB, RPS20, ARPC1B, BEX3, IFI16, RAB5C, RPL12, LDHA, RPLP0, CSNK2B, JAG2, B4GALT5, AGR2, BLOC1S5, CDKN1A, LCN2, TRMT5, MRPL12, RPS6, GUSB,
CRABP2, PPARG, RPS27, HAUS2
